# LJP009 A375 24H-MLN-8054-3.33

Organism: Homo sapiens
Source: Enrichr library LINCS L1000 Chem Pert
Set type: genes differentially expressed after treatment with a drug or compound
Resource: https://clue.io/

Up-regulated or higher (35):
SUSD4 TFF1 ADD3 TPD52L1 SOX9 CDKN1A INHBA SESN1 H2BC12L FEZ1 H2BC5 ACOX2 TRIM22 BAX SCG5 BMP4 RPS27L THBS2 PFKP SC5D TXNL4B BTG2 FDXR ABAT ARL4C
PCDH9 FHL2 DDB2 ZMAT3 ALDH1A3 FAS DNAJC6 BPHL VAMP8 H2BC12

Down-regulated or lower (25):
- CRELD2 (CRELD disulfide isomerase 2)
- GIMAP6 (GTPase, IMAP family member 6)
- CSTA (cystatin A)
- CKLF (chemokine like factor)
- TMC5 (transmembrane channel like 5)
- TNS1 (tensin 1)
- LSM5 (LSM5 homolog, U6 small nuclear RNA and mRNA degradation associated)
- TIMP3 (TIMP metallopeptidase inhibitor 3)
- ADH1B (alcohol dehydrogenase 1B (class I), beta polypeptide)
- HOPX (HOP homeobox)
- FOXO1 (forkhead box O1)
- NDRG2 (NDRG family member 2)
- POLE2 (DNA polymerase epsilon 2, accessory subunit)
- IFITM1 (interferon induced transmembrane protein 1)
- IFI44L (interferon induced protein 44 like)
- PARP2 (poly(ADP-ribose) polymerase 2)
- LPL (lipoprotein lipase)
- CD36 (CD36 molecule (CD36 blood group))
- USP1 (ubiquitin specific peptidase 1)
- BSG (basigin (Ok blood group))
- FSTL1 (follistatin like 1)
- CD52 (CD52 molecule)
- HBD (hemoglobin subunit delta)
- LTB (lymphotoxin beta)
- ADGRG6 (adhesion G protein-coupled receptor G6)
